D-Tubocurarine Chloride-0.033 mg/kg in Saline-Rat-Heart-3d
Rattus norvegicus, Enrichr library DrugMatrix

Set type: genes differentially expressed in rat or human cells and tissues after a compound
Resource: https://ntp.niehs.nih.gov/drugmatrix/

Up-regulated or higher (370):
Abcb6, Abi3bp, Acaa2, Acly, Acp6, Acta1, Acta2, Actn2, Acvrl1, Adamts1, Adora3, Afg3l2, Auh, Agpat1, Aifm1, Akt1, Alas1, Alpk3, Amhr2, Anapc5, Ankrd10, Anp32e, Anxa1, Ap1s2, Ap2m1,
Arf4, Arid2, Arl2bp, Arl8b, Armcx2, Atp1b1, Atp5mc1, Atp5mc2, Atp5mc3, Atp5pb, Atp5po, Atrnl1, Babam2, Bag3, Bpnt1, Brd9, Bri3, Bsg, Bzw2, C1qbp, Calm2, Calm3, Cand1, Casq1, Cav1,
Cavin3, Ccdc141, Ccdc80, Ccn2, Ccn3, Ccnt2, Cdc5l, Cebpd, Cfl1, Chchd3, Chd4, Chmp6, Cic, Cidea, Cited4, Ckm, Cltc, Cnn1, Cnot10, Coa5, Cog2, Col14a1, Col1a1, Col4a5, Col5a1,
Col6a1, Cox5a, Cpt1a, Cpt1b, Cs, Csrp1, Csrp3, Ctbp1, Cxxc5, Cycs, Cyp51, Dab2ip, Dcn, Ddc, Ddx1, Ddx27, Decr1, Dennd2b, Dennd5a, Diaph1, Dkk3, Dlat, Dlc1, Dnaaf9, Dsp,
Dstn, Dync1li2, Dynll1, Ehd4, Eif3h, Eif5b-ps1, Eln, Emc10, Enc1, Epb41l4a, Esd, Fat1, Fbh1, Fblim1, Fbln5, Fcmr, Fem1b, Fgl2, Fhip2a, Fhl1, Flna, G0s2, Gem, Glod5, Glul,
Gpat4, Grpel1, Hadh, Hk1, Hmga2, Hmgcs1, Hmgn1, Hmgn3, Hnrnpk, Hnrnpm, Hprt1, Hspa5, Hspb6, Hspe1, Htra1, Igfbp5, Il10rb, Immt, Inpp5a, Irf2bpl, Irx4, Itga8, Itgb1bp2, Itpa, Kank1,
Kcna2, Kdelr1, Kdelr2, Kgd4, Klhl41, Lamp1, Lamtor2, Laptm4b, Lcp1, Ldb3, Ldha, Ldhal1, Ldhb, Lgals8, Lhfpl6, Lman2l, Lmcd1, LOC100125365, Loxl1, Lrp1, Lrpprc, Ltbp4, Lum, Macrod1, Maged2,
Man2c1, Mapk6, Marchf6, Mavs, Mdh1, Mdh2, Mfap5, Mfn2, Mgat3, Miga2, Mlip, Mmp2, Morc3, Mrpl18, Mrps18b, Mrps30, Mrps9, Mxd4, Myadm, Myh11, Myh9, Myl3, Nap1l4, Ncln, Ndel1,
Ndufa5, Ndufb10, Ndufb11, Nedd4, Nedd8, Nek7, Nek9, Neurl2, Nexn, Nfib, Nlgn2, Nme1, Nnt, Notch2, Nptn, Nrep, Obscn, Osbpl9, Pacsin2, Palm2akap2, Pcbp1, Pcolce, Pdcl3, Pdlim1, Pdlim3,
Pdp1, Penk, Per1, Pgam1, Pgap6, Pggt1b, Phb2, Pilrb2l2, Pla2g5, Plin3, Plod2, Pmp22, Pnrc2, Popdc2, Postn, Ppfibp1, Ppif, Ppp1cb, Ppp2ca, Prkar1a, Psma1, Psmc1, Psmc2, Psmd2, Ptcd3,
Ptgis, Ptpn11, Rab5if, Rack1, Rbbp7, Rbm10, Rbp1, Rbpms, Reck, Retsat, Rfc3, RGD1561181, RGD1564906, Rhoa, Rhot1, Rnase4, Rnasek, Rnf10, Rnf7, Rock2, Rpl10, Rpl10a, Rpl23, Rpl29, Rpl32,
Rpl39, Rps11, Rps15, Rps19, Rps20, Rps3a, Rps6, Rps8, Rpsa, Rrad, Rtl8a, Rxrg, S100a4, Scmh1, Scn7a, Sdcbp, Sema6a, Sephs2, Sfrp2, Sgcb, Sh2b1, Sh3bgr, Slc16a1, Slc25a3, Slc2a4,
Slu7, Smad5, Smpd1, Snrpel1, Sorbs2, Sparcl1, Spink8, Spop, Src, Srsf11, Ssr2, Stat3, Stip1, Strn4, Stt3b, Suclg1, Sulf2, Tacr1, Tagln, Tagln2, Tceal9, Tcp1, Tfam, Tfrc, Tgfb3,
Thbs4, Timm13, Tjp1, Tmcc2, Tmed7, Tmed9, Tmem134, Tnfrsf11b, Tnni3, Tnni3k, Tns1, Tob2, Tomm22, Tpm2, Tpm4, Tpt1, Trappc13, Trim35, Tsc22d4, Tsen34, Tspan12, Tspan3, Tuba1b, Tubb4b, Tubb5,
Txn1, Txnip, Uba2, Ubl3, Ucp1, Unc50, Uqcrc2, Uqcrh, Urod, Vdac3, Vim, Vmp1, Wdr83os, Wls, Wsb2, Ybx3, Yipf5, Ywhah, Zfp330, Zfp36l1

Down-regulated or lower (230):
Ran Plcg1 Fyttd1 Kmt5a Slc25a4 S100a16 Mylk3 Cavin2 Ibsp Blzf1 Sptbn1 Ddit4l Egln1 Wbp2 Mybpc3 Dcxr Cdc42 Plk2 Ivd Eci3 Fez2 Gbe1 Serf2 Dusp3 Tie1
Dram2 Mrpl28 Tmod1 Tcf4 Dnajc15 Rtn1 Cul3 Atp5f1d Fech Habp4 Notch1 Coq10a C18h18orf32 Acadvl Brk1 Psmd4 Sdhd Banf1 LOC100910973 Bmpr2 Btbd1 Cd48 Pgk1 Rhbdd3 Ccl6
Ypel3 Plekhb2 Arhgap21 Atp6v1c1 Sorbs1 Mrps24 Fth1 Amfr Akr1a1 Pln Acat1 Ubl4a Ucp2 Psma6 Ramp2 Tcea3 Pmpca Rtn2 Puf60 Arf5 Ostf1 Mmp14 St3gal5 Fabp4 Isca1
Popdc1 Hopx Canx Rps10 Anapc11 Chmp5 Selenop Snapin Fhl2 Trim63 Raly Nsa2 Faap24 Btf3 Mpp1 Crat Mtus1 Bnip1 Cavin1 Ciao2a Fos Gpc1 Ppp1r18 Eef1b2 Nit2
Mrps35 Cops4 Idh3g Tpm1 Bmi1 Pts Tyrobp Pxmp2 Cox15 Ehd1 Card19 Ctsd Smim8 Pecr Psma2 Gypc Guk1 Ndufa10l1 Atp5f1a P4hb Pkig Hspb7 Ndufaf8 Rab11b Rpl12
Samm50 Csde1 Dars1 Klf9 Bach1 Ube2b Ccng1 Sod1 Mrfap1 Plpp6 Napa Etfb Nptxr Acads Stmn1 Jtb Nipsnap1 Adprhl1 Selenow Ndufa3 Pklr Gstp1 Pdk1 Atp5f1c Nme2
Atp6v0b Asic3 Lypla2 Mrpl45 Hrc Timm10 Rangrf Ndufb7 Obscn Gpx3 Ehd2 Clic2 Akap17a Doc2g Hmgb2 Rgs5 Ndufs7 Hhatl Tnfsf12 Acadl Sert1 Thada Stard7 Txlnb Timm17a
Cox14 Echs1 Pxdn Rnf130 Bag1 Pde4dip Acsl1 Cisd1 Tmem38a Ptp4a3 Mag Cbll1 Ndufb5 Akr1b1 Pdk2 Vegfb Mrps23 Mccc1 Pecam1 Cops9 Mpc1 Sparc Ybx1 Cox7a2l Pabir1
Apoo Psme4 Trim72 Col4a1 Hspa8 Tmem82 Cd36 Ubqln4 Rps17 Tmem126a Cox18 Prdx2 Mcee Tent4b Ets1 Mrps5 Cox17 Ndufs2 Cox7b Ldaf1 Prph Mrps14 Cox8b Apoe Ndufb8
C17h6orf62-ps1 Tmem256 Hltf Rhoc Uqcc2
